# Homolog-Selective Strategy Probe Cdk6 GSE116187 1

Organism: Homo sapiens
Source: Enrichr library RNAseq Automatic GEO Signatures Human
Set type: genes differentially expressed between conditions of a GEO RNA-seq study

Up-regulated or higher (250):
GMIP, APH1B, C1RL, WIPF1, ISY1-RAB43, UBXN6, KCNE3, IKBKE, ERCC2, ERCC5, ZNF641, WDR26, AC113404.1, CUL7, MR1, TNFRSF14, DOK3, RASSF4, MFSD1, SH3BP2, PRMT2, SEMA4A, LGALS8, LILRB4, ZBTB48,
LIMK1, UBA7, ATP6V1A, HCLS1, TMEM43, ABAT, CD300C, RAP1GAP2, TOM1L2, CHKB-CPT1B, SPTLC2, CCDC88B, CALCOCO1, ATG2A, SLC35E2B, TECPR1, STK40, SIGLEC12, GIPR, PSD4, NLRP1, TYMP, SLC25A20, KLF7, PPFIBP1,
RINL, S100A4, FLT3, AKAP13, ABCC10, F11R, ACAD10, GLRX, LILRB2, PNRC1, CD37, CSF1R, SNX20, TMEM150A, PEX19, IVD, DHTKD1, RAB37, UBE2W, TM7SF2, AMPD2, MVP, RNF44, DYRK1B, PLCB2,
GGT1, KDM4A, THEMIS2, APOL4, TRMT1L, ACSM3, MYO18A, ATOSB, AKNA, ITPKC, ARHGAP30, PBXIP1, GNS, TRIM16, IP6K2, IDH1, NCSTN, RAB3D, CCDC170, RALGAPA2, SIDT2, HMGCL, TMEM167B, ASAH1, DGKQ,
STAT6, CASP9, KDM6B, ZNF627, BIN2, RAB5B, AC073333.1, SNAP23, CFLAR, TP53BP1, TNFAIP2, TRAF3IP3, KDM4C, RPS6KA1, MTHFR, APOBEC3G, PLPPR2, HLA-E, SRGN, HK3, TSPYL1, VENTX, NUDT16, DDIT4, UNC13D,
RASAL3, KLHL24, PAFAH2, AMPD3, SELPLG, SUOX, STAT2, ADGRE5, STX4, TRAPPC11, MAN2B2, PRKAR1A, CTB-63M22.1, HBP1, CCS, TMEM129, GOLGA2, CTSS, RPL3P4, APOBR, FURIN, SAT1, NCKAP1L, NBR1, DDX60L,
CPNE3, DENND1C, NCOA3, STING1, FES, PLIN3, SLC33A2, GHDC, POLD4, RCSD1, COPG1, MXD4, USF3, PRAM1, ARAP1, RFX5, TRPV2, STAT3, IGF1, ATP2B4, GRIN2D, CSF2RB, DNAJC16, LACTB, ORAI3,
SAMHD1, CACNA2D4, H2BC18, NCKAP5L, BAZ2A, BTK, NFE2, SCIMP, RNF41, IL3RA, ZNF286A, GALNT6, WASHC2C, RASGRP4, PGPEP1, MTFR1L, FNBP1, TSPAN32, CYLD, KDM5B, ENPP2, RWDD2B, ZFP36, HMGCR, HSPG2,
H6PD, OPN3, GYS1, COPA, YPEL5, TNFSF13B, MTMR14, KDM4B, TXNIP, TSPAN31, ARRDC4, CCND2, CCR1, PARP10, SERPINB1, SFXN3, RNF123, WASHC2A, YPEL2, MYD88, OSBPL5, ITGA5, RETSAT, PREX1, TBC1D17,
ADGRE4P, UBE2H, MIDN, ATP6V0A1, FYB1, TOB2, PDLIM2, ARSD, ACP3, FGR, C11orf21, WDR59, ACADSB, SAT2, ZNF189, PTPRE, MYO1G, MEGF8, CNDP2, PCYOX1, NAIP, ADGRE2, P2RX1, PBX2, IL16

Down-regulated or lower (250):
AURKB, SPC25, MCM10, GINS2, RECQL4, TMPO, GINS4, EZH2, TEDC2, NUDT21, CENPM, CLSPN, MSH6, MCM3, CDC25A, FUS, NAP1L4, RRM2, BUB1B, PRIM1, GMNN, FADS1, HSPA1A, RFC2, DUT,
UNG, POLD1, HJURP, HAUS8, SKA1, RFC5, PBK, DNMT1, MAD2L1, MCM6, NSD2, SMC3, KIF24, SKP2, LMNB1, ITPR3, E2F8, UBR7, FBXO5, MASTL, TELO2, SLFN11, FIRRM, PAQR4, POLQ,
RFC3, CIP2A, TUBG1, GINS3, TEDC1, NCAPG2, RBBP8, DTL, WDR62, RRM1, HSPH1, HMCES, SMC2, MCM2, ORC6, PSIP1, DGCR8, ESCO2, E2F1, CCNE2, DYNC2I2, MMS22L, RFC4, C21orf58, TK1,
WEE1, YWHAH, HAUS5, HELLS, ORC1, TOE1, PLK4, CHAF1B, TFDP1, PSMC3IP, NUP155, NCAPH, DNA2, KIF11, STIL, CDCA4, MCM4, XRCC2, SRSF2, CDC7, POLE, ZWINT, DDX11, BAZ1B, KANK2,
FANCC, TYMS, RAD54B, RAD51, UBE2T, MYBL2, SPAG5, POGLUT3, TONSL, RP11-424C20.2, CDCA7L, TMEM201, PRPS2, GINS1, CDCA7, RPA1, RAD51D, MCM5, TOPBP1, BRIP1, TIPIN, SLC43A3, SFXN1, RAD54L, PLCXD1,
E2F7, CDC45, ICMT, ATAD2, MCM8, RBBP7, WDHD1, HMGB2, ZMYND19, CCNE1, HACD3, TUBA1B, PAICS, WDR76, RAD51AP1, C4orf46, LIG1, FANCA, DSCC1, SLBP, ACOT7, POLD3, KIFC1, GLO1, KIF18B,
TMEM106C, BRCA1, CDKN2C, CHTF18, RBL1, BLM, MYO19, KIF2C, ARL6IP6, SKA3, MSH2, MELK, RMI2, CDK1, CSE1L, CDK2, NCAPG, CASP2, CDCA5, ANLN, TRIP13, LRRC45, PCNA, ASF1B, SLC29A1,
TACC3, RFC1, KNTC1, SIVA1, NR2C2AP, UHRF1, FAM111A, FOXM1, POLA2, NCAPD3, FANCG, ESPL1, JPT2, RANBP1, SAMD1, CARHSP1, MGME1, DNAJC9, XRCC3, CCNA2, RNASEH2A, MDC1, NCAPH2, PKMYT1, KIF15,
NASP, NRM, NUSAP1, DEK, FANCI, PCLAF, SMC1A, HSP90AA1, RFWD3, ATAD5, PRC1, DSN1, CENPK, SPC24, HIRIP3, TCF19, TIMELESS, TTI1, PHF19, PASK, FIGNL1, DDIAS, USP37, STMN1, CDC6,
MCM7, FEN1, TUBB, DONSON, DTYMK, C19orf48P, CASP8AP2, E2F2, H2AZ1, CHEK1, UBE2C, ZNF367, POLE2, POLA1, MTHFD1, NDC80, USP1, EXO1, TICRR, SHCBP1, DHFR, CENPU, CDT1, NUP85, CHAF1A

Study: GSE116187
